# BRD-K86301799_-666_ASC_24.0_h_10.0_um

Organism: Homo sapiens
Source: Harmonizome dataset LINCS L1000 CMAP Signatures of Differentially Expressed Genes for Small Molecules
Set type: small molecule perturbation
Association: gene-small molecule associations by differential expression of gene following small molecule perturbation
Measurement: gene expression by L1000 assay

Increased expression (31):
CHI3L1, ENO2, FCGBP, GCLC, GPNMB, GSDMB, HBB, HPGD, IDO1, IGHM, JCHAIN, KRT13, LPAR6, MB, MPZL2, NEB, NELL2, NIBAN1, NUSAP1, PDGFRL, RGCC, RTN1, S100A8, S100P, SELENBP1,
SOD2, TNFRSF21, TRD, TRDV3, VEGFA, XIST

Decreased expression (27):
- 1060P11.3
- AP1S2 (adaptor related protein complex 1 subunit sigma 2)
- BST2 (bone marrow stromal cell antigen 2)
- CA12 (carbonic anhydrase 12)
- CCN1 (cellular communication network factor 1)
- CCND2 (cyclin D2)
- CXCL12 (C-X-C motif chemokine ligand 12)
- GGH (gamma-glutamyl hydrolase)
- GLIPR1 (GLI pathogenesis related 1)
- GNAS (GNAS complex locus)
- HACD2 (3-hydroxyacyl-CoA dehydratase 2)
- LDLR (low density lipoprotein receptor)
- MGLL (monoglyceride lipase)
- NFIB (nuclear factor I B)
- PLA1A (phospholipase A1 member A)
- PLAAT3 (phospholipase A and acyltransferase 3)
- RBP4 (retinol binding protein 4)
- RDH11 (retinol dehydrogenase 11)
- RPS27L (ribosomal protein S27 like)
- SERPINE2 (serpin family E member 2)
- STK26 (serine/threonine kinase 26)
- TAGLN (transgelin)
- TFPI2 (tissue factor pathway inhibitor 2)
- THBS1 (thrombospondin 1)
- TSPYL5 (TSPY like 5)
- VCAN (versican)
- WASF3 (WASP family member 3)
